Organism: Homo sapiens
Source: Enrichr library Proteomics Drug Atlas 2023
Set type: proteins whose abundance changes after treatment with a compound
Resource: https://www.nature.com/articles/s41587-022-01539-0

Up-regulated or higher (148):
ABHD2, ACAT2, ACSS2, ADAM19, AGPAT4, APLP2, APOB, APOE, AREG, AREL1, ATF3, ATP9A, AZGP1, B3GNT3, B4GALT5, B4GAT1, BCAR3, BCL9, BMERB1, BMPR1B, C2CD4C, CCDC158, CD63, CDKN1C, CHDH,
COL14A1, CPPED1, CYP51A1, DGKD, DHCR24, DHCR7, DNAH12, DNAJB9, DXO, ELK3, F10, F2, F2R, F2RL1, F5, FDFT1, FDPS, FGFBP1, FRRS1, FTL, GFOD1, GINM1, GPAT4, GRAMD2B, HAS3,
HGFAC, HMGCS1, HMOX1, HSD17B7, HSH2D, IDI1, IFNGR1, IL10RB, IL17RD, INPP5J, IQCE, IRF9, ISL2, ITGA2, ITM2B, ITM2C, KIAA1217, KLHL2, L1CAM, LAMB3, LAMC2, LAPTM4A, LDLR, LIME1, LMBRD1,
LPIN1, LRP10, LSS, LYPD3, MAN2A2, MAP1LC3B2, MCL1, MEGF9, MFGE8, MPZL2, MSMO1, MVD, MVK, MYH15, MYH7B, MYO10, NBR1, NCOA4, NDFIP1, NDRG1, NR4A2, NRP1, NT5E, OSMR, P2RX4,
PCSK9, PIP, PLA2G6, PLPP2, PPP1R15A, PRF1, PROS1, RAP1B, RNF149, RUBCN, S100A14, SC5D, SCD, SCNN1A, SEC11C, SEC24D, SEMA3B, SEMA7A, SERINC5, SERPINI1, SIK2, SLC38A2, SLC6A17, SPINT2, SQLE,
SQSTM1, SRR, STAB1, STARD4, SUCO, SYT17, TACSTD2, TAX1BP1, TENT5A, TGFB1I1, TINAGL1, TM7SF2, TMEM200A, TMEM59, TMEM94, TNFRSF10D, TNFRSF12A, TNFSF9, TPM4, TSPAN3, UQCRB, YIPF1, ZNF430

Down-regulated or lower (146):
- ACTBL2 (actin beta like 2)
- ADM (adrenomedullin)
- ADPRHL1 (ADP-ribosylhydrolase like 1)
- AJUBA (ajuba LIM protein)
- AKT1S1 (AKT1 substrate 1)
- ANKRD13B (ankyrin repeat domain 13B)
- AP1S2 (adaptor related protein complex 1 subunit sigma 2)
- ARHGDIB (Rho GDP dissociation inhibitor beta)
- ARHGEF17 (Rho guanine nucleotide exchange factor 17)
- ARL2BP (ARF like GTPase 2 binding protein)
- ARMC7 (armadillo repeat containing 7)
- ASAH1 (N-acylsphingosine amidohydrolase 1)
- ATF6B (activating transcription factor 6 beta)
- ATG10 (autophagy related 10)
- ATXN7L3B (ataxin 7 like 3B)
- AXL (AXL receptor tyrosine kinase)
- BAIAP2 (BAR/IMD domain containing adaptor protein 2)
- BCAM (basal cell adhesion molecule (Lutheran blood group))
- BCL2L12 (BCL2 like 12)
- BRD7 (bromodomain containing 7)
- CADPS2 (calcium dependent secretion activator 2)
- CCN1 (cellular communication network factor 1)
- CDK6 (cyclin dependent kinase 6)
- CENPN (centromere protein N)
- CEP63 (centrosomal protein 63)
- CIAO2B (cytosolic iron-sulfur assembly component 2B)
- CLASP1 (cytoplasmic linker associated protein 1)
- CLN5 (CLN5 lysosomal BMP synthase)
- COA7 (cytochrome c oxidase assembly factor 7)
- COL1A1 (collagen type I alpha 1 chain)
- COMMD9 (COMM domain containing 9)
- COQ10B (coenzyme Q10B)
- DDX4 (DEAD-box helicase 4)
- DIPK2A (divergent protein kinase domain 2A)
- DISP1 (dispatched RND transporter family member 1)
- DNA2 (DNA replication helicase/nuclease 2)
- DYNC2LI1 (dynein cytoplasmic 2 light intermediate chain 1)
- E2F4 (E2F transcription factor 4)
- EIF4EBP1 (eukaryotic translation initiation factor 4E binding protein 1)
- ELOF1 (elongation factor 1)
- EMC8 (ER membrane protein complex subunit 8)
- ENO1 (enolase 1)
- EPHB3 (EPH receptor B3)
- ESYT2 (extended synaptotagmin 2)
- EWSR1 (EWS RNA binding protein 1)
- FAAP100 (FA core complex associated protein 100)
- FARP2 (FERM, ARH/RhoGEF and pleckstrin domain protein 2)
- FBF1 (Fas binding factor 1)
- FBXO31 (F-box protein 31)
- FCHSD2 (FCH and double SH3 domains 2)
- FKTN (fukutin)
- GEMIN7 (gem nuclear organelle associated protein 7)
- GPN2 (GPN-loop GTPase 2)
- HAL (histidine ammonia-lyase)
- HAUS7 (HAUS augmin like complex subunit 7)
- HFE (homeostatic iron regulator)
- HIKESHI (heat shock protein nuclear import factor hikeshi)
- HINT3 (histidine triad nucleotide binding protein 3)
- HSD11B2 (hydroxysteroid 11-beta dehydrogenase 2)
- IFI30 (IFI30 lysosomal thiol reductase)
- IFT22 (intraflagellar transport 22)
- IGFBP6 (insulin like growth factor binding protein 6)
- IPPK (inositol-pentakisphosphate 2-kinase)
- KCTD5 (potassium channel tetramerization domain containing 5)
- KDM4D (lysine demethylase 4D)
- KHK (ketohexokinase)
- KLHL15 (kelch like family member 15)
- LGMN (legumain)
- LMAN2 (lectin, mannose binding 2)
- MAP2K5 (mitogen-activated protein kinase kinase 5)
- MDP1 (magnesium dependent phosphatase 1)
- MED7 (mediator complex subunit 7)
- METRN (meteorin, glial cell differentiation regulator)
- METTL26 (methyltransferase like 26)
- NAGPA (N-acetylglucosamine-1-phosphodiester alpha-N-acetylglucosaminidase)
- NCKAP5L (NCK associated protein 5 like)
- NDRG2 (NDRG family member 2)
- NFE2L3 (NFE2 like bZIP transcription factor 3)
- NFYB (nuclear transcription factor Y subunit beta)
- NOLC1 (nucleolar and coiled-body phosphoprotein 1)
- NR2F1 (nuclear receptor subfamily 2 group F member 1)
- NTHL1 (nth like DNA glycosylase 1)
- PAK5 (p21 (RAC1) activated kinase 5)
- PDCD2L (programmed cell death 2 like)
- PHF1 (PHD finger protein 1)
- PIH1D1 (PIH1 domain containing 1)
- PLIN2 (perilipin 2)
- PMF1 (polyamine modulated factor 1)
- PNPO (pyridoxamine 5'-phosphate oxidase)
- PON3 (paraoxonase 3)
- PPP6R1 (protein phosphatase 6 regulatory subunit 1)
- PPT1 (palmitoyl-protein thioesterase 1)
- PTMS (parathymosin)
- RABEP2 (rabaptin, RAB GTPase binding effector protein 2)
- RABGGTB (Rab geranylgeranyltransferase subunit beta)
- RCHY1 (ring finger and CHY zinc finger domain containing 1)
- RNASEH2C (ribonuclease H2 subunit C)
- RNFT2 (ring finger protein, transmembrane 2)
- RPL26 (ribosomal protein L26)
- SCARA3 (scavenger receptor class A member 3)
- SETD9 (SET domain containing 9)
- SIKE1 (suppressor of IKBKE 1)
- SIVA1 (SIVA1 apoptosis inducing factor)
- SLC1A3 (solute carrier family 1 member 3)
- SLC35A4 (solute carrier family 35 member A4)
- SLC35B1 (solute carrier family 35 member B1)
- SLC35C1 (solute carrier family 35 member C1)
- SLC39A14 (solute carrier family 39 member 14)
- SLC3A2 (solute carrier family 3 member 2)
- SLC43A3 (solute carrier family 43 member 3)
- SLC45A4 (solute carrier family 45 member 4)
- SLC6A9 (solute carrier family 6 member 9)
- SNRNP35 (small nuclear ribonucleoprotein U11/U12 subunit 35)
- SNX16 (sorting nexin 16)
- SP100 (SP100 nuclear body protein)
- SUMO2 (small ubiquitin like modifier 2)
- SYDE1 (synapse defective Rho GTPase activating protein 1)
- SYTL3 (synaptotagmin like 3)
- TCTN3 (tectonic family member 3)
- TESC (tescalcin)
- TGFB1 (transforming growth factor beta 1)
- TICAM1 (TIR domain containing adaptor molecule 1)
- TIPE1 (TNF alpha induced protein 8 like 1)
- TMEM231 (transmembrane protein 231)
- TOP1MT (DNA topoisomerase I mitochondrial)
- TPM1 (tropomyosin 1)
- TRPM7 (transient receptor potential cation channel subfamily M member 7)
- TSPAN31 (tetraspanin 31)
- TSPAN4 (tetraspanin 4)
- TTC33 (tetratricopeptide repeat domain 33)
- TXN2 (thioredoxin 2)
- UBE2G2 (ubiquitin conjugating enzyme E2 G2)
- VAV1 (vav guanine nucleotide exchange factor 1)
- VSIR (V-set immunoregulatory receptor)
- WDFY2 (WD repeat and FYVE domain containing 2)
- WHR1 (winged helix repair factor 1)
- YIF1B (Yip1 interacting factor homolog B, membrane trafficking protein)
- ZNF174 (zinc finger protein 174)
- ZNF185 (zinc finger protein 185 with LIM domain)
- ZNF428 (zinc finger protein 428)
- ZNF552 (zinc finger protein 552)
- ZNF600 (zinc finger protein 600)
- ZNF608 (zinc finger protein 608)
- ZNF670 (zinc finger protein 670)
- ZNF76 (zinc finger protein 76)
- ZNRD2 (zinc ribbon domain containing 2)

Set: Tetrindole
